# AA-20-DK54_0.01uM

Organism: Homo sapiens
Source: Harmonizome dataset NIBR DRUG-seq U2OS MoA Box Gene Expression Profiles
Set type: drug perturbation
Association: gene-drug perturbation associations by differential expression of gene following drug perturbation
Measurement: gene expression by RNA-seq

Dose=0.01uM, Verapamil, Dopamine D2 Antagonists;Calcium Channel Blockers;L-Type Calcium Channel Blockers targeting CACNA1C, CACNA1S (Novartis, 2520)

Increased expression (2):
SCN4A, RPLP2

Link: https://pubchem.ncbi.nlm.nih.gov/compound/2520
